Organism: Homo sapiens
Source: Harmonizome dataset CMAP Signatures of Differentially Expressed Genes for Small Molecules
Set type: small molecule perturbation
Association: gene-small molecule associations by differential expression of gene following small molecule perturbation
Measurement: gene expression by microarray

Increased expression (97):
ADAP2 ADGRL3 ADGRV1 AKR1C2 AKT3 ATP2C2 ATP6V0A2 B3GNT3 BTG2 C8orf44 CACNA2D1 CBL CCNO CEP295 CFAP45 CLBA1 CLCN4 CLTA CPS1 CUL7 CYP24A1 DGCR2 DHX34 DSTYK EMC3
ERAP1 FBXO31 FGFR4 FMNL1 FRMD4B GAB1 GALNT14 GFOD2 GNG4 GPER1 GPNMB GSK3A GZMK HROB ICOSLG ID4 IKZF4 IL15 JAK2 KCNJ5 LAMP1 LIG3 MAGEA12 MAP2K7 MAPK11
MDM2 MEAK7 MLLT3 MTHFR NF1 NGF NRG2 P2RY1 PBXIP1 PCYT1A PDCD2 PDK3 PDPR POU5F1B PRKAR1B PRKG2 PRPH RAB11B RAD51B RNGTT RPL23AP53 RRP12 SAFB2 SCARB1 SHOX2
SLAMF7 SLC35D1 SLC48A1 SLC4A4 SMO SRGAP3 STRN STS TASL TLN2 TMEM212 TNIK TOP3B TPM2 TTC12 UBE2B ZFPL1 ZNF141 ZNF440 ZNF573 ZNF589 ZNF614

Decreased expression (97):
TTLL1, RBFOX1, BTF3P12, PRR14L, EVPL, PLAC8, ITGB2, PCDHGB5, SMARCD3, FBRS, FAM186A, MTA2, RPRM, RELB, LAX1, DUSP8, ORAI3, CIAO3, A1CF, SPTLC3, MICAL1, MTHFSD, DCUN1D2, NPM3, H2AC15,
TRIM66, SMPDL3B, PRELID3A, GRTP1, H1-3, LOC729164, RNF122, FAAP100, PALM, POM121, YOD1, CMKLR2, NID2, CNTLN, CD68, KRT75, ABHD17B, NPFFR1, PPT2, NAA80, PRB3, IQSEC2, IL17RB, SLC3A1, SCUBE3,
SYNGR3, SLC12A7, PRSS53, MAGEH1, CCNE1, USP32, HOXC8, ARHGAP45, IPO8, GJA8, USB1, PRSS8, HOXA7, FAAP24, ARHGEF26, ERN2, JHY, CPED1, AKAP5, SARS2, ZNF37BP, ARRB2, CD101, ZC3H12A, KRT86,
SUGCT, SH3GL2, TNFRSF8, MX1, ARL14, OR2F1, C9orf40, MOCS3, H2BC17, ABCA7, FOXC1, RUNX1-IT1, CDH10, TRIM21, CAPN15, ATP7B, SRD5A3, ANXA2P1, ZNF41, ASH1L, TUT1, PDE6C

Gene set: thiamazole-4550
